Gene list: Genes Down-Regulated In Expression In The Heart Of Mbnl1 KO Myotonic Dystrophy Mice GSE39911
Species: Homo sapiens
Database: Enrichr library HDSigDB Human 2021
Study: GSE39911
Set type: gene signatures collected for Huntington's disease research
Resource: https://www.hdinhd.org/

Genes (238):
ACACA, ACOT7, ACTA1, ADAM5, ADD2, AKAP12, ANKIB1, ANKRD16, ANKRD23, ANO5, APPL2, ARHGAP36, ARMC7, ASGR2, ATXN7L2, AUTS2, AVIL, BARX2, BCL6, BCORL1, BMPR1B, BRPF3, CACNB1, CALCA, CAPN15,
CASQ1, CC2D1B, CCDC14, CD226, CD46, CDAN1, CDH10, CHRNB1, CLCN1, CLCN6, CLEC18A, CLEC18B, CLEC18C, CLSTN2, CNOT12, CNST, CNTLN, CNTNAP1, COL11A2, COL12A1, COL4A2, COQ8A, CORO2A, CORO6, CTR9,
CYFIP1, DHDH, DISP2, DLK1, DLX1, DNASE1, DUSP26, EFR3B, EPB41L2, ERRFI1, ESPN, ESYT1, EXD1, FAM193B, FASN, FBXO45, FRMD6, GABRE, GAD1, GANC, GATM, GCK, GOLGA4, GOLGA7B, GPD2,
GPR17, GPRASP1, GPRIN3, GSG1, GYS2, GZMB, GZMH, HEATR6, HPCA, HSPA12A, ICA1L, IGFBP5, ITSN2, JPH4, KCNA2, KCNK4, KCNK7, KCNV2, KCTD15, KHNYN, KIAA1217, KIF3C, KSR1, LMTK1, LRRC24,
LTA4H, MAFA, MAP1B, MAP2, MAP3K7, MAPK15, MAPT, MBNL1, MDN1, MECR, MINK1, MLXIPL, MMEL1, MMP16, MMP9, MPZ, MRTFA, MYBPC2, MYH10, MYH14, MYH9, MYO10, MYO18A, MYOZ1, NACC2,
NEFL, NKTR, NRP2, NRXN1, NUAK1, NUMA1, ODAD4, OPCML, OTUD7B, PANX2, PARP8, PCDH15, PCDHGA1, PCDHGA10, PCDHGA11, PCDHGA12, PCDHGA3, PCDHGA4, PCDHGA7, PCDHGA8, PCDHGA9, PCDHGB1, PCDHGB5, PCDHGB7, PCDHGB8P,
PCDHGC4, PCDHGC5, PCK1, PDE1B, PDE3B, PILRB, PLCXD3, PLEC, PLPPR4, PLXND1, POU6F1, PPIP5K1, PPP1R27, PRELP, PRKAB2, PRKCG, PTGDS, RAB36, REST, RGS17, RNF152, RUBCN, SCARF2, SCN1B, SCUBE3,
SELENBP1, SEPTIN11, SERPINB2, SERPIND1, SFI1, SH2B2, SH3PXD2A, SIK1, SLC12A6, SLC12A9, SLC22A14, SLC25A37, SLC25A42, SLC30A10, SLC35E2A, SLC35E2B, SLC38A5, SLC46A2, SLC9A2, SLC9A3, SLC9A4, SLIT1, SMTNL1, SMYD5, SNX32,
SOWAHA, SOX30, SRGAP2, SSR1, SUN2, SYNE2, SYNRG, TBX20, TDO2, TEP1, TLN1, TMEM268, TMEM45B, TNIP1, TNNT3, TNPO2, TNS3, TOGARAM2, TP53BP1, TRAF3, TRAPPC14, TRPM3, TTC22, UBTD2, UGGT2,
UTP25, VSNL1, WHAMM, WNT16, XPO6, ZBTB4, ZC3H18, ZFHX4, ZNF174, ZNF408, ZNF503, ZNF579, ZNF692
